# Perturb_7592_OE_HAPSTR1_SRP377309

Organism: Homo sapiens
Source: Harmonizome dataset PerturbAtlas Signatures of Differentially Expressed Genes for Gene Perturbations
Set type: gene perturbation
Association: gene-gene perturbation associations by differential expression of gene A following perturbation of gene B
Measurement: gene expression by RNA-seq

OE perturbation targeting HAPSTR1 in HEK293T cell line (Study accession: SRP377309) (PerturbAtlas)

Increased expression (1):
IGFBP7

Decreased expression (2):
ERN2 GCC1
